Gene set: Bithionol-333 mg/kg in Corn Oil-Rat-Liver-1d
Species: Rattus norvegicus
Database: Enrichr library DrugMatrix
Set type: genes differentially expressed in rat or human cells and tissues after a compound
Resource: https://ntp.niehs.nih.gov/drugmatrix/

Up-regulated or higher (308):
A2m, Abcc2, Acaa1b, Acadm, Acat1, Acox1, Acox2, Acsm2, Acta2, Acy1, Adh1c, Adora3, Adtrp, Afg3l2, Ahcy, Akr7a3, Akt2, Alas1, Anpep, Apcs, Apoa2, Tat, Atp1b1, Atp5f1a, Atp5f1c,
Atp5f1d, Atp5mc3, Atp6v1f, Banf1, Bcas2, Bola3, C13h1orf115, C1qbp, C9, Ca5a, Cavin3, Cbs, Cd14, Cdc42, Cdc5l, Ces1e, Chchd3, Chkb, Cideb, Clk4, Cltc, Clu, Cnpy3, Comtd1, Cops4,
Cops9, Cox7b, Cpq, Cpt1a, Cpt2, Creg1, Creld1, Creld2, Ctbp1, Cth, Cxcl11, Cxxc5, Cyb5a, Cyp2e1, Cyp51, Cyp7a1, Dctpp1, Dcxr, Decr1, Depp1, Dhtkd1, Dnaja2, Dnajb9, Dohh, Dpys,
Dram2, Dynll1, Ebp, Ebpl, Eef1b2, Egfr, Ehhadh, Emc3, Enpp2, Ephx1, Ephx2, Erp29, Esd, Exosc5, Fads1, Fam111a, Fam162a, Farsb, Fcna, Fh, Fkbp11, Fmo1, Ftcd, G6pc1, Gars1,
Gchfr, Gck, Gclm, Glyatl2, Gmppa, Gnmt, Golga4, Golga7, Gpat4, Grpel1, Gsta2, Gstm1, Gsta3, Gstt3, Gys2, Hadh, Hcfc1r1, Herpud1, Hibadh, Hikeshi, Hmg20b, Hmgcr, Hnrnpf, Hoga1, Hp, Hrg,
Hsd17b2, Hsd3b7, Hspa5, Hspa8, Icam1, Idi1, Itih3, Itih4, Kdelr2, Kgd4, Lamtor1, Lamtor2, Lamtor4, Larp4b, Lcn2, Lman1, LOC690257, Lrpprc, Lypla2, Mbl1, Me1, Mgst1, Mogs, Mpc1, Mpnd,
Mrpl16, Mrpl17, Mrpl18, Mrpl41, Mrpl53, Mrps14, Mrps18b, Mrps25, Msrb1, Mvk, Myh9, Nae1, Ndufa3, Ndufb10, Ndufb5, Nfatc4, Nipsnap1, Nipsnap3a, Nlgn2, Nme2, Nqo1, Nr1i2, Nupr1, Orm1, Pabir1,
Pacc1, Pacsin3, Park7, Pbld1, Pcbp1, Pccb, Pck1, Pdia5, Pef1, Pemt, Pex5, Pfdn1, Pgam1, Phb2, Phpt1, Pigr, Plau, Plg, Plpp2, Pmvk, Pnpla2, Pold4, Pole4, Pop5, Ppif,
Prdx1, Prkd3, Proc, Psma1, Psma4, Psma5, Psma6, Psmb10, Psmb7, Psmc5, Psmd13, Psmd3, Psmd4, Psmd6, Psmd9, Psme1, Ptgr1, Ptpn21, Pxmp2, Pxmp4, Rab24, Rab5if, Rad23b, Ran, Rarres2,
Rbbp7, Rbis, Rcl1, Rdh16, Retsat, Rex1bd, Rexo2, RGD1563521, RGD1564906, RGD1565157, Rida, Rmnd5a, Rnase4, Rnd2, Rpl23, Rpl39, Rpl6, Rps10, Rps11, Rps15, Rps19, Rps20, Rraga, Scamp4, Scp2,
Sdf2l1, Selenbp1, Selenop, Serp1, Serpina11, Serpina3c, Serping1, Sert1, Slc25a20, Slc37a4, Slc38a3, Slc48a1, Smim14, Snx3, Sod1, Sorbs1, Spcs3, Spp2, Stard7, Stat3, Stbd1, Sub1, Sult1e1, Tardbp, Timm10,
Timm13, Timm17b, Timm23, Tm4sf4, Tmed9, Tmem14c, Tmem150a, Tmem176a, Tmem205, Tmem256, Tmem97, Tmt1a, Tpp1, Tpt1, Trappc6a, Trir, Tsku, Tubb4b, Tyrobp, Ubxn6, Ugdh, UGT1A6, Upb1, Usf2, Usp5,
Uxt, Vdac2, Vegfa, Vps29, Wbp2, Wdr83os, Ywhah

Down-regulated or lower (292):
Aadac, Aadat, Abcb11, Abcc6, Abi1, Acaa2, Acad8, Acadl, Acads, Acp2, Acsl1, Acsl3, Adi1, Adss2, Agxt2, Akr1a1, Akr1c14, Alb, Alcam, Aldh3a2, Amfr, Ang, Ankrd13c, Aox1, Apoa1,
Apoa5, Apoc1, Apoe, Arf5, As3mt, Asgr1, Asgr2, Asic3, Atp5mc1, Atp5mc2, Atp6ap2, Avpr1a, Azgp1, Baat, Bckdhb, Bsg, Bzw1, C17h6orf62-ps1, C18h18orf32, C1qc, C3, C4bpa, C4bpb, Ca3, Canx,
Ccdc126, Ccl6, Cd302, Cd74, Cd8b, Cdc50a, Cdipt, Cdv3l1, CES5, Cfi, Churc1, Cisd1, Clp1, Clpx, Cmpk1, Comt, Copz1, Cox5a, Cp, Cpb2, Crem, Crot, Csrp1, Cxcl12, Cycs,
Cyp1a2, Cyp2a2, Cyp2c11, Cyp2c22, Cyp2c6, Cyp2f4, Cyp3a18, Cyp4f6, Dapk1, Dek, Dgat2, Dio1, Dis3l, Dmac1, Dnajc15, Dnase1l3, Dpp4, Dpyd, Dus1l, Dusp3, Echdc1, Echdc2, Echs1, Eif2s1, Eif4g2,
Etf1, F10, Fabp1, Fabp7, Fads2, Fahd2a, Fasn, Fbp1, Fbxw5, Fetub, Fgb, Fth1, Furin, G0s2, G3bp2, Gabarap, Gamt, Gbe1, Gc, Gdi2, Gfm1, Ghdc, Gjd2, Gk, Gldc,
Glul, Gpha2, Grhpr, Guk1, Gusb, Haao, Hal, Hao2, Hmga2, Hnrnpk, Hprt1, Hsd17b10, HSD3B, Hspb3, Hspe1, Iah1, Inhbe, Inmt, Insig2, Insyn1, Isca2, Jagn1, Kcna2, Khk, Kti12,
Lage3, Lamp2, Lcat, Ldha, Ldhal1, Lgals8, Lipc, Lmbrd1, LOC100125365, LOC120101643, LOC685548, Ltap1, Macrod1, Maob, Map2k5, Mat2b, Mdh2, Mrfap1, Mrpl15, Mrps16, Mrps5, Msmo1, Mtarc1, Mtarc2, Mtch2,
Mterf4, Napa, Naxd, Ndufa10l1, Ndufaf8, Ndufb11, Ndufs7, Nfe2l2, Nit1, Nme3, Nnt, Nomo1, Notch2, Nr1h4, Nsdhl, Nt5e, Osbpl9, Osgin1, P4hb, Pah, Pdia3, Pdia4, Pecr, Peli1, Perp,
Pex13, Pfdn5, Pgap6, Pgk1, Pitpnb, Pklr, Plbd2, Pmpca, Pnrc2, Pon1, Pon2, Ppa1, Ppp1r3c, Prelid1, Prodh2, Prph, Psmg1, Pts, Pttg1ip, Puf60, Qprt, Rab11a, Rab29, Rbm8a, Rbp1,
Rcbtb2, Rdh11, Reln, RGD1561181, RGD1565889, Rpl10a, Rpl12, Rpl32, Rps17, Rps3a, Rps8, Rpsa, Rrp7a, RT1-Da, Sar1b, Sc5d, Sdc2, Sdhd, Sec11a, Sec11c, Serf2, Serpina10, Serpina3m, Serpind1, Serpini2,
Shmt2, Slc10a1, Slc19a2, Slc22a18, Slc25a3, Slc25a30, Slc27a2, Slco1a1, Snx5, Sparc, Srd5a1, Stac3, Stard10, Sult1a1, Sult2a1, Sumo3, Swi5, Tent2, Thada, Tln2, Tmed10, Tmed7, Tmem50a, Tprg1l, Tpst2,
Trnt1, Tst, Txn1, Txndc12, Txnip, Ube2b, Ugt2b15, Uqcrh, Urah, Urod, Use1, Vdac3, Vkorc1, Vps51, Vtn, Wbp1l, Zfp36l1
